Organism: Homo sapiens
Source: Enrichr library LINCS L1000 Chem Pert
Set type: genes differentially expressed after treatment with a drug or compound
Resource: https://clue.io/

Up-regulated or higher (73):
- AASS (aminoadipate-semialdehyde synthase)
- ADH5 (alcohol dehydrogenase 5 (class III), chi polypeptide)
- AK2 (adenylate kinase 2)
- AMZ2 (archaelysin family metallopeptidase 2)
- AQP1 (aquaporin 1 (Colton blood group))
- ARSD (arylsulfatase D)
- ASB4 (ankyrin repeat and SOCS box containing 4)
- ASIC2 (acid sensing ion channel subunit 2)
- BAG3 (BAG cochaperone 3)
- BAHCC1 (BAH domain and coiled-coil containing 1)
- BBIP1 (BBSome interacting protein 1)
- BHLHE40 (basic helix-loop-helix family member e40)
- CAPZA2 (capping actin protein of muscle Z-line subunit alpha 2)
- CAV2 (caveolin 2)
- CBX3 (chromobox 3)
- CCL19 (C-C motif chemokine ligand 19)
- CCL25 (C-C motif chemokine ligand 25)
- CDC14B (cell division cycle 14B)
- CENPS (centromere protein S)
- CLN5 (CLN5 lysosomal BMP synthase)
- CWC25 (CWC25 spliceosome associated protein)
- DAP (death associated protein)
- DBI (diazepam binding inhibitor, acyl-CoA binding protein)
- DDX31 (DEAD-box helicase 31)
- DICER1 (dicer 1, ribonuclease III)
- DNAI2 (dynein axonemal intermediate chain 2)
- DUT (deoxyuridine triphosphatase)
- EDEM3 (ER degradation enhancing alpha-mannosidase like protein 3)
- EPHB2 (EPH receptor B2)
- GINS2 (GINS complex subunit 2)
- HEBP1 (heme binding protein 1)
- HLF (HLF transcription factor, PAR bZIP family member)
- HLTF (helicase like transcription factor)
- HNF4A (hepatocyte nuclear factor 4 alpha)
- HNF4G (hepatocyte nuclear factor 4 gamma)
- HSP90B1 (heat shock protein 90 beta family member 1)
- HTR5A (5-hydroxytryptamine receptor 5A)
- IL13RA1 (interleukin 13 receptor subunit alpha 1)
- IL16 (interleukin 16)
- ITGA2 (integrin subunit alpha 2)
- ITGA5 (integrin subunit alpha 5)
- ITGA6 (integrin subunit alpha 6)
- KIF5C (kinesin family member 5C)
- LOXL1 (lysyl oxidase like 1)
- MBNL1 (muscleblind like splicing regulator 1)
- MELK (maternal embryonic leucine zipper kinase)
- METTL4 (methyltransferase 4, N6-adenosine)
- MMP1 (matrix metallopeptidase 1)
- MYO1F (myosin IF)
- NALF2 (NALCN channel auxiliary factor 2)
- NOC2L (NOC2 like nucleolar associated transcriptional repressor)
- NREP (neuronal regeneration related protein)
- NUDT7 (nudix hydrolase 7)
- OTOF (otoferlin)
- PATJ (PATJ crumbs cell polarity complex component)
- PHGDH (phosphoglycerate dehydrogenase)
- PLXNA1 (plexin A1)
- PNMA2 (PNMA family member 2)
- PPP2R5D (protein phosphatase 2 regulatory subunit B'delta)
- PTK2B (protein tyrosine kinase 2 beta)
- PTPRF (protein tyrosine phosphatase receptor type F)
- PTPRJ (protein tyrosine phosphatase receptor type J)
- RHOV (ras homolog family member V)
- RPAP1 (RNA polymerase II associated protein 1)
- RPL18 (ribosomal protein L18)
- SH3BP5 (SH3 domain binding protein 5)
- SLC3A2 (solute carrier family 3 member 2)
- SOX11 (SRY-box transcription factor 11)
- SYNGR3 (synaptogyrin 3)
- TMCC1 (transmembrane and coiled-coil domain family 1)
- TNFAIP8 (TNF alpha induced protein 8)
- UTP14A (UTP14A small subunit processome component)
- ZNF586 (zinc finger protein 586)

Down-regulated or lower (46):
ADGRA2, ATP9A, CALY, DYRK2, CD164, TGFB1, ABHD5, NRIP1, IL1B, HTRA1, GZMK, CLEC16A, KCTD12, CEACAM1, PPP1R17, LRRC42, IPO9, CBFA2T2, GDPD5, ITGB4, DDX27, TM4SF1, BAZ2A, GM2A, ALDH6A1,
DR1, HLA-F-AS1, GABBR2, CD47, GGCX, GNL3L, CDK10, PTPN12, EGFR, HSD17B12, MCFD2, NPM1, ZNF821, SPIDR, ATXN2L, PDPK1, GAP43, FH, FZD9, KDSR, BTF3P11

Gene list: CPC009 HEPG2 6H-BRD-K03857568-10.0
